Organism: Homo sapiens
Source: Harmonizome dataset Carcinogenome Chemical Perturbation Carcinogenicity Signatures
Set type: small molecule perturbation
Association: gene-small molecule perturbation associations by differential expression of gene following small molecule perturbation
Measurement: gene expression by L1000 assay

Increased expression (191):
HMOX1 DNAJB2 PCK2 TXNRD1 GLRX NUCB2 MTHFD2 POLD4 AARS1 AGR2 MLLT11 COMP GFPT1 STXBP1 SQSTM1 ASNS LRP10 PYCR1 CTSL CDPF1 SERPINE1 LOC128125814 CHAC1 TRIB3 PTGS2
WIF1 PHGDH GSTZ1 GARS1 SLC1A4 TICAM1 P4HA2 UBQLN2 SLC3A2 ARHGEF2 IER3 GALE HSPA5 MAP7 SARS1 SLC67A1 SLC7A11 GMPPA SYNGAP1 STAMBP OXSR1 SNX11 ARMCX3 UGDH ATF3
DUSP11 MANF ABHD4 G0S2 VAT1 RGS2 ECM1 VGLL4 ATF4 EGR1 DUSP4 CCNA1 NOL3 HERC6 SLC2A6 NPC1 NFE2L1 VSIG2 CEBPG PSAT1 GFOD1 CARS1 RAP1GAP ST6GALNAC2 EDEM1
CHIC2 MAMLD1 STC2 WFS1 IRF9 MVP GTPBP2 NDEL1 PYGB YARS1 TPM1 WIPI1 LOC128125822 AXIN1 RHOF TARS1 ALAS1 ASL MLPH NUPR1 GBA1 CAMTA2 ELOVL1 MYH9 MID1IP1
EEIG1 MCUR1 COPZ2 AVPI1 TMBIM1 LHPP MICALL1 SLC50A1 DUSP5 ARMCX6 TES SLC35B1 IFRD1 ACBD3 RNF103 RRAS PTPN1 PLK3 BCL2L2 HYOU1 IRF7 ERP29 DDX10 ACAA1 HS1BP3
XPOT PNKP METRN DHRS7 FHL2 DNAJB9 FOXO4 HBEGF GPC1 SLC1A5 ISG15 SERPINB8 HMGA2 IFI6 UPP1 ABCA7 CHST11 TP53BP2 INO80B MUTYH FN1 CEMIP2 CD55 TNIP1 GABARAPL1
FLNB HSPB1 GPR137B FAM50A ODR4 ACTC1 COL9A3 RELB TNFRSF12A MAFG MINDY1 TUFT1 PHLDA3 MICAL1 LPXN PPP1R15A PLAAT3 TSG101 CALCOCO2 MACO1 DIXDC1 SMARCAL1 RABGGTA ELL2 SEMA3B
STX4 TALDO1 KEAP1 VRK2 DUSP10 FLCN ACOT13 CLIC3 PJA1 GADD45A GSK3B MEF2D STYXL1 FNDC4 MTMR11 INPP4B

Decreased expression (337):
DSG2, ANKRD10, STMN1, KIF20A, TCERG1, BID, MCM3, NT5DC2, THAP11, CDK4, BIRC5, GRWD1, HOXA5, PCNA, CCNB2, CDC45, DCK, TOP2A, CIAPIN1, TXNDC9, APIP, TOPBP1, SDHAF3, NEK2, CYCS,
NUSAP1, ASF1B, CCNA2, B4GAT1, PSRC1, LSM5, PSMG1, IARS2, PAFAH1B3, NEIL3, KIF14, NAT10, NUP133, PLK1, DEPDC1, SUV39H1, FBXO5, PARPBP, NUP93, CKAP2, CDC23, OIP5, EZH2, CD320, POLR2D,
MYBL2, TMEM109, MAD2L1, PPP2R5E, CCNF, TMA16, ITGB3BP, RECQL, CEBPD, MANEA, CDK1, KIF18A, RFC2, YEATS4, SPC25, KIF11, PARP1, YKT6, CDC20, POLE3, NDUFB6, KIF4A, ZFP30, NDUFS3, TFDP1,
UBR7, HADH, HOXA4, NEMP1, ZNF274, HAT1, EBNA1BP2, PRPF31, DFFB, FEN1, TMEM51, SDHD, NCAPD2, GOLT1B, NDC80, TBC1D10C, CDC25C, PSME1, CDC25B, BZW2, ISOC2, LRIG1, ATF5, CISD1, TSFM,
NLGN4X, NUP85, PDSS1, FBXO3, SF3A3, ANP32A, PARP2, CNDP2, CTNNAL1, FOXM1, PGAM4, MCM6, ZNF813, ZCCHC10, RBL1, CEP192, SLC37A4, PIMREG, ITGAE, NOP16, TXNL4B, STARD7, IPO8, MPHOSPH9, PBK,
FCER1A, UBA2, CLTB, HMMR, GTF2A2, SRSF2, NCAPH, ZNF606, ZNF45, GMNN, ACTL6A, DEK, RPIA, DAG1, DDX19A, PHB2, PLSCR1, FCF1, DNMT1, DLGAP5, TOMM22, SLC25A10, AURKA, TMX1, MCMBP,
VRK1, F2R, HDAC2, ZNF143, RRP1B, BBS10, RMI1, ZNF629, NUDT21, CDCA8, ZMYM1, HOXA2, DNM1, ZNF329, NUDT1, COMMD9, ANAPC15, FBL, ADI1, CPNE3, DHX9, ARHGAP11A, SMC4, MCM9, ATP5F1B,
IMPACT, DSN1, CXCR1, TATDN2, TMEM123, FKBP5, REV1, UQCR10, CDCA3, SMNDC1, MSH2, CENPA, PHKG2, ASCC3, CS, PSME3, GINS3, RPRD1A, WDR76, PSME2, RFC5, RLIG1, QTRT2, SYNJ2BP, MFAP3,
CDH10, BUB1, LHX6, SNRNP40, BRCA1, CAPRIN1, PA2G4, PRP4K, SLC25A12, LBR, RAD51AP1, DPY19L1, KIF15, KRT13, SNRPF, POLD1, PHOSPHO2-KLHL23, ZSCAN5A, HACD3, SOCS5, XRCC6, NEK4, SNRPA1, FJX1, COQ2,
MRPL11, CDKAL1, ERCC6L, COMMD8, CDT1, HSPD1, TROAP, QSER1, SPDL1, NASP, WRAP53, LRRC40, INTS8, SCML2, SARS2, USP39, CDC6, NPM3, PRMT3, SLC25A14, SNRPC, NHLRC2, EGLN1, CDC7, CBX3,
SMARCC1, THNSL1, PRKDC, SESN1, CCNB1, ZNF180, B4GALT6, TGFBR2, MRTFB, DDX46, TSPAN6, POLR1F, TWSG1, LZTFL1, RFC3, RBMX, RPUSD2, INTS9, SF3B3, UNC119B, INCENP, TRAPPC13, FRAT2, NUP107, TRAP1,
GTPBP8, ATG5, AIRIM, GINS2, TRIM28, FHL5, KRT14, HIKESHI, GEMIN2, TAF9B, PPP1CC, LSM6, URB2, BPHL, KRTAP5-2, PARG, CAVIN2, IPO9, SMCHD1, PSMA2, CENPQ, CHAF1A, MATR3, FBXO38, ABCE1,
PSMG2, KCNA3, GNB1L, ERCC3, APEX1, CEP76, UBE2G2, ECSIT, DBF4, ZNF318, ZNF551, FFAR2, UXT, DARS2, GDE1, ZNF510, HMGB2, TMEM177, CHURC1-FNTB, PRUNE1, PRCP, YIPF5, GNG10, CIRBP, RAB33B,
NDC1, IPO5, ASPM, EXT2, ATP5F1A, RFWD3, MTOR, LIFR, GGA3, EDNRB, PTPRJ, SUV39H2

Set: CRCGN015_MCF10A.TP53.M_24H:L04
n-phenyl-p-phenylenediamine.hcl 98.8 um perturbation at 24 h in MCF10A.TP53.M (Carcinogenome)
